Organism: Homo sapiens
Source: CM4AI KOLF21J CRISPRi Gene Perturbation Atlas, Harmonizome

Up-regulated genes (260):
NDUFC2, PKN1, CACNA1F, UPB1, GNG7, MUCL1, PRR13, SYNGR4, WDHD1, MYH10, MEIG1, SERPINI2, ZSCAN4, DOK2, LOC122539214, PDZRN4, ACSM4, NEUROD4, SLC16A3, SRP72, CCDC70, TACR2, THSD8, LAMP5, ITGB1,
IRF4, GOLT1A, PRR20G, DLK1, THRB, PLPP4, SCNN1G, IL5, LPA, EXOSC5, GALNT5, MMAB, SMIM41, MYCT1, DBT, PLAAT2, LYAR, LBHD2, ASCL2, FCN3, FAM177B, ITGBL1, CTSO, CAMK2A, NUP37,
BIN2, MYF6, NPIPB15, SPART, DEFB134, LTB, CRX, ZNF575, ROM1, CCDC158, ADAMTSL2, PIK3C2B, HES2, PSORS1C1, SLC7A4, PCDHA10, MAPK11, SMO, PVRIG, ARHGAP36, MAP3K7CL, HEATR9, METTL2A, CSNK2A2IP, WDR97,
FAM163A, IL21R, SLC6A13, GPR85, ZMYND15, DYDC1, TOPAZ1, LOC124900192, LIME1, VWA7, RAB7B, BAAT, IGSF10, SLA2, OR1A1, SPEF2, CCNO, FKBP1C, AGTR1, SOX14, COPZ2, CSF2RB, FGF6, HSD3B2, LRTM2,
AKIRIN1, CDCP2, SLC51B, UGT1A1, ZNF98, VPS39, CHIT1, H4C14, DDX54, ZNF624, MRLN, PTGER1, ZNF722, CCDC73, DES, APBB1IP, AMH, GJB3, HOXB3, SWI5, GNGT2, GABRA4, RS1, MIOS, A1BG,
RNF39, CIMIP3, ETDA, SGCG, VPREB3, CCNI2, LOC124902436, OR2T12, HPDL, FAM120A, LDLRAD2, KEL, LAG3, C9orf57, PIWIL1, CCDC154, LGSN, GRIA2, CCN5, HS3ST6, MSX1, CXorf58, ZNF99, NMNAT1, KNG1,
GTSF1, EIF3M, HHATL, KLHL6, SLC10A6, IL32, CYLD, FITM2, NTRK1, SPMIP10, GNRHR, FAM9C, GARIN6, ZBTB35, IL36R, ALPG, ING1, OR5A1, PCDHGB5, PIGB, SLC25A38, SLC43A3, RASA4, COL15A1, HOATZ,
PASD1, BMP2K, SPNS2, CNKSR3, ECH1, CLEC12A, FABP12, PRSS54, PRKD3, FGD3, PAX7, IFITM10, SCFD1, CDC20B, SOX1, GPRC5D, SPDYE11, TLR8, GDF6, ZNF492, KCNC2, PLN, CD55, THSD1, GRK1,
MAMDC4, SPRR2G, ARMH2, DCT, SRPX2, DNAL1, CLCF1, NDP, PRSS57, VSIG10L2, TXNDC2, P2RX7, OR14A2, IKBKE, PADI1, THEM5, PDIA5, STAR, TREH, TNFSF4, BRCA1, SYDE2, KLHL33, XPR1, GUCY2F,
COA5, ITFG1, TBX22, NRSN1, DLL4, HSP90AA1, POU2AF1, CHRM4, CCNE1, TYRP1, SPDEF, AVPR1B, ZFAND5, PLA2G2A, CRIP1, SLC1A1, PTPRQ, PRAM1, TM4SF19, B3GNT6, POU3F2, SLC22A9, TEX52, UTS2R, INTS4,
ZNF726, MYO18B, SCRN2, DUOX2, SLC37A2, KLK5, ADH1B, RHBDL1, FOXG1, GRAPL

Silenced gene: C17orf107
